# UNC13B

Organism: Homo sapiens
Source: CM4AI KOLF21J CRISPRi Gene Perturbation Atlas, Harmonizome

Up-regulated genes (256):
RTP1 BRIP1 PLEKHA5 CCDC32 CNGB1 KLHL31 LCT CYP27B1 TRPV6 MOB3C OR2A12 MS4A6E TTC33 CCDC194 C8orf74 DAND5 CEACAM21 SLC38A11 MATN3 PRB2 KLB PRKCA PDCD1LG2 FMO2 KCNIP3
NDUFA9 GSTO2 PMP2 MBD3L1 CSDC2 GPRC6A PTGDR NT5DC4 OOEP TMEM245 TPTE ODAD1 TRPM6 COX15 RFTN2 KLF16 TMIGD3 ATXN2L GOLGA6L7 SLC9C2 SBK3 SCN3B ARHGAP36 R3HDM4 IL18RAP
GPR22 PAIP2B NPIPB9 DIABLO SMYD1 GPR150 MAP1LC3A A2ML1 UPK1B SLC45A4 EBI3 TUBA4B ITGB4 SHBG POLE2 CLNK SNAI2 ART4 TTC31 AANAT OR2T8 RORC LYG2 DMRTC1B A1CF
SPACDR R3HDML HSF2 TFF2 FAM171A2 MEOX1 SLC14A1 ZNF365 HLA-DQA2 CATSPERT OTOR IAPP SAA2 GIMAP8 CIROZ TMEM86A C4orf36 NPBWR2 NDST4 DUSP29 CPLANE2 TMCO5A ZNF382 LHFPL5 OLIG2
YPEL4 PATE2 ST6GAL2 QPRT VCX TMPRSS11D NPB CD164L2 LRRC75B VWC2L LANCL1 CSNK2A3 FAM167A RTP3 SHISA8 TNNI1 PCARE SP100 SON SDHAF2 GBP3 C20orf204 ENPP3 KRTAP13-4 SPATA31H1
SMIM24 PSORS1C1 CHRNA10 TAS2R31 TTPA ERAL1 KCNA6 GIPR GBX2 SCML4 NUTM2D HES3 ZNF843 RAB40A FKBP1C COX7B2 CRYAB PKIB PVALEF CYSRT1 C1QTNF9 CSNK2A2IP IGSF22 CFAP53 CFAP99
DGCR6 FGFBP1 TICAM1 ADAMTS18 BSX KLK6 GLT1D1 PRM1 MKRN2OS HIGD1C LINGO3 IL11RA FAM161B ATP1A4 TTLL8 TM4SF19 SPTBN5 GPR75 JAKMIP1 UGT1A8 FCRL5 NEU1 PHACTR3 PLIN4 LGALS12
ELF2 MTTP DIXDC1 SLC6A18 RPEL1 TBC1D4 GALR3 TEX13D OR52E4 PIH1D2 LPO APOF CXCL1 TM9SF4 RECQL5 NISCH NPIPA7 ATF7IP APOH OOSP1 PROCA1 TMPRSS6 GABRR2 PRR15L TRIM15
CCDC102A SGMS1 SOX9 PHB2 OVOL3 GALNT15 MEIOB ANGPTL3 PRSS3 CD302 ZNF705D PIPOX CLIC5 ZNF99 COQ7 OR11A1 KRT86 ARHGAP32 ABCC3 PAX7 ZFP3 FCMR PINK1 PI15 NRP1
KIF19 EFCAB3 ATG4D TLE6 UTS2 ANKRD30A GIPC3 SMIM22 TMOD4 CPSF4L PCDHA7 DNAJC28 LZTS3 CTSS CCNI2 PCDHGB2 DNAJB13 NT5C1B SERTM2 BRWD1 RELN TOMM7 SLC25A34 DPRX GRIN2C
DAPL1 CLPTM1 JAG1 S100A14 CX3CR1 IRS4
